# Gfap OE mouse GSE977 sample 282

Organism: Mus musculus
Source: Enrichr library Gene Perturbations from GEO
Set type: genes differentially expressed after knockdown, knockout, mutation or overexpression of the named gene
Resource: http://www.ncbi.nlm.nih.gov/geo/

Up-regulated or higher (273):
Grn, Arhgdib, Cxcl1, Mrpl52, Lgals3, Anxa3, Klf6, H2-K2, AF251705, Matn4, Gpx3, Ly86, Angptl2, H2-L, Ccl2, Igfbp2, Ddah2, Rps16-ps2, Dbndd2, Cd99, C1qb, Sft2d1, H2-Q2, Plat, Rpl10a,
S1pr3, Cd63, Gna13, Tcn2, Cebpa, Igfbp3, Osmr, Pabpc1, Rpl7a, Cx3cr1, Itih5, Nes, Fcgr2b, Rpl5, Lyz2, Ctss, Slc11a1, Cbfb, Rps5, Cd9, Socs3, Rpl10, Nudt4, Cst7, Cnn3,
Lmo4, Capns1, Tmod3, Rpl23a, Gbp3, Aqp4, Fth1, Rps27a, Sat1, Mcam, S100a11, Fabp7, Hmox1, Fxyd1, Rps6, Tmem176b, Npc2, Eef1a1, Ctsh, Csf1, C1qc, Mt2, Cstb, Srebf1, Rarres2,
Ugdh, Lamp1, Omp, Gpam, Itgb1, H2-T13, C4a, Esd, Shroom3, Nfkb1, B2m, Sqstm1, Ctsd, Rpl28, Rpl8, Rps24, Cd74, Actb, Irf8, Glmp, Capzb, Jund, Nek6, Cd14, Chst2,
Timp3, Cd53, Lgals3bp, Cldn5, Rpl36, Ggta1, Rplp1, Serping1, Flot1, Rps11, Dnaaf10, Psmb8, Gm15772, Rps18-ps6, Man2b1, Rpl7, H2-Ab1, Marcks, Slc3a2, Abca1, Mt1, Msn, Fcgr1, Col4a1, Cebpd,
Mest, Vamp8, Surf4, Tmem176a, Ier3, Cd52, C1qa, Ephx1, Rpl19, Plp2, Stat3, App, Ccnd1, H2-Q7, Itgb5, Gstm1, Selplg, Pea15a, Rpl6, Mpeg1, Klk6, Apod, Prkcd, Sparc, Ccl12,
Cyba, Arln, Tspo, Rps3, H2-T11-ps, Gabarap, Cyb5r3, Rps19, Txnrd1, Id3, Rela, Spata13, Igf2, Rpl41, Ly6e, Zfp703, Spp1, Serpina3n, Mthfs, Ifitm3, Phlda3, Psat1, Ctsl, Lgals1, Arhgdia,
Tagln2, H2ac6, Susd6, Tmsb4x, Rps15a, Ccl8, Gfap, Mmp12, Atp1b3, Gng5, Gatm, Selenof, Aif1, Csf1r, H2-K1, Akr1a1, Laptm5, Nfe2l2, Rps28, Cd68, Rps2, Rps26, Cd81, Pttg1ip, Pmp22,
Gstp1, Col5a2, Apoe, Rin2, Prdx6b, Tsc22d4, Arl6ip1, C3ar1, Ifi27, Ugt1a10, Bcl2a1d, Rplp0, Postn, Rack1, Rnaset2a, Rbp1, Gsn, Ahnak, Plp1, Ftl1-ps2, Tpt1, Rps10, Lats2, Ctsz, Gltp,
Pdpn, S100a6, Gbp7, Prdx1, Serinc3, Bri3, Tyrobp, Cd59a, Ctsa, Gm6570, Ndrg1, Cp, Shisa5, C3, Mt3, Pnp, Scd1, LOC100504882, Rpl13, Ccn3, Dbi, Gnai2, Apbb1ip, Rps23, Dhrs1,
Dkk3, Rpl34, F3, H2-D1, Apcdd1, Anxa2, Lgmn, Laptm4a, Ctsb, Taldo1, Akap12, Aldh1a1, Rbm3, Hopx, Dcn, H2-Aa, Clic1, Prdx6, H1f2, Tspan4, Zfp36l1, Tmem119, Hba-a1

Down-regulated or lower (327):
Ramp1, Gabarapl1, Inpp5j, Gsk3a, Nr4a1, Ntsr2, Aldoa, Rab3b, Ypel3, Mrfap1, Tsc22d1, Ube2g1, Dipk2a, Napa, Ptms, Vamp2, Mapt, Nrep, Ppp1cc, Rnf227, Napb, Atp1a1, Ndrg4, Cck, Cltc,
Pcp4, Scg5, Ubb, Gapdh, Sptbn1, Ptpro, Pja1, Eif1, Gad1, Rpl22l1, Ptk2b, Pcsk1n, Palm, Slc6a1, Tnks2, Calm2, Anp32a, Ptgds, Ndufb5, Cx3cl1, Dlx1, Rragd, Ppp3r1, Rtn1, Abr,
Ctnnd2, Tspyl4, Dnm1, Adgrb1, Zranb2, Basp1, Eid1, Syt1, Cpne6, Astn1, Dusp1, Map2, Atp6v0c, R3hdm1, Rap1gds1, Atp5po, Slc22a17, Cited2, Smap1, Pafah1b1, Erdr1x, Atp6v0b, Sparcl1, Ndufb3, Tle5,
Gnai1, Marchf6, Atp6v1a, Rasgrf1, Rcn2, Rtn4, Plk2, Ttc3, Snap47, Itm2c, Isoc1, Zfand5, Kif2a, Rnasek, Gtf2i, Ckb, Hivep2, Prepl, Vbp1, Celf4, Pdha1, Ndufs3, Klc1, Atp5if1, Dmtn,
Uqcrh, Zic1, Tubb3-ps1, Hsp90aa1, Crmp1, Lrba, Morf4l1, Tia1, Pcdhga10, Rtn3, GM19558, Hnrnph1, Ptprn, Cplx1, Wdr6, Atp2a2, Cox6c, Ubl3, Ndrg2, Pdcd4, Pgam1, Mdh2, Oga, Peg3, Gucy1b1,
Matr3, Pum2, Aco2, Ncor2, Qki, Hap1, Azin1, Calb2, Adcy2, Gria1, Ppp2r1a, Mfge8, Thy1, Cbx6, Ddx39b, Dynll2, Nrsn1, Tuba4a, Snca, Ndfip1, Eno2, Top1, Scd2, Pbx3, Nptn,
Vtn, Ssbp2, Dctn1, Maged1, Xpr1, Ncdn, Ddx17, Gria2, Cox7b, Vsnl1, Pfn2, Map2k1, Rasl11b, Snap91, Dynll1, Zfp322a, Kcnma1, Ly6h, Ywhaq, Camk2b, Atp5c1-ps, Mapk8ip3, Gm10221, D430019H16Rik, Rnf11,
Chchd10, Ddx5, Tmx2, Cntn1, Pfkm, Elob, Zfr, Ndn, Ppp1cb, Zwint, Smdt1, Snap25, Acot7, Jph3, Cox5b, Ywhag, Mbp, Arih1, Nsf, Sox11, Epn1, Eif4a2, Th, Dlg4, Snrp1c-ps2,
Slc25a4, Gdap1, Cyc1, Snrpb, Cox7c, Cpe, Tspan7, Isca1, Gpi1, Ppp3ca, Dlx2, Hmgb3, Nckap1, Tuba1a, Thra, Ythdc1, Ca2, Gm10845, Atp6v1g1, Chgb, Mef2d, Pomp, Prkacb, Calm1, Aldoc,
Mef2c, Stmn3, Morf4l2, Atp2b2, Plpp3, Calm3, Cox7a2, Pgk1, Tubb3, Kank3, Necap1, Pptc7, Sez6, Ywhah, Sptan1, Icam5, Id2, Atp6v0e2, Ppp2r5a, Pabpn1, Plekhb2, Scamp1, Penk, Ctbp1, Gpm6b,
Meg3, H3f3a, Rundc3a, Pkm, Hspa8, Dync1i1, Bpnt2, Arxes2, Atp6v1d, Serpini1, Tubb4a, Adgrl1, Stxbp1, Rsrp1, Uqcrc1, Ndufs1, Gng4, Ndufc1, Scg2, Pcp4l1, Nsg2, Cs, Ahcyl1, Slc32a1, Gabbr1,
Clk1, Tcf4, Gm3724, Rbx1, Hdac5, Gdi1, Atp5f1c, Eno1b, Mllt11, Prkar1a, Rnf208, Ina, Cox6a1, Zmynd11, Gng3, Herc1, Arf1, Pten, Cog6, Dcx, Atp6v0d1, Ywhaz, Ppia, Gnb1, Adarb1,
Stx12, Pdhb, BC094435, Glrb, Hsph1, Atp6v1b2, Smim48, Cacnb3, Gabrg2, Tro, Dnaja1, Mapk1, Egr1, Tpi1, Cadps, Atp6v1e1, Kmt2e, Nisch, Eef1a2, Btbd3, LOC674800, Ndufs2, Stmn1, Fkbp1a, Atp5f1a,
Tubb2a, Rufy3

Study: GSE977
